Organism: Homo sapiens
Source: Enrichr library L1000 Kinase and GPCR Perturbations
Set type: genes differentially expressed after knockdown, knockout, mutation or overexpression of the named gene
Resource: https://clue.io/

Up-regulated or higher (300):
ZNF177, NPRL3, CA5BP1, CD22, VANGL1, CPLANE2, ELF4, TAS2R7, CSHL1, SIGLEC8, LRRC1, GRM7, SCRT1, NOVA2, IFNA7, SPTBN5, DNASE1, KIAA1654, HOXB8, SYK, SPG11, H2AC15, PHAF1, NUPR1, FAM215A,
PLEKHH3, KIAA1614, STEEP1, MAU2, HSP90AB1, MASP2, OXCT2, CNOT2, RAI1, KMT2D, SLC12A6, ADAM11, PLAC4, MTSS2, COL19A1, RANBP10, CACNB2, SLIT1, PSMD5, EXOC2, RBBP9, ATOSB, HBEGF, TEX41, CEND1,
IL18RAP, SGCD, VENTX, EFNA2, SPMAP2, PSME3IP1, KCNJ5, KCNC1, SCN8A, RNASE2, SNRNP70, MAPK8, ZNF821, NPVF, HRH3, ZNF335, ETV2, ZNF506, ZNF432, ALDH1L1, HOXB1, SEC63, ZNF415, WNT6, HOXA3,
ATP5PB, MGAT4C, SLC35E1, ERC1, PTPRD, SUSD4, IGF2-AS, ASIP, SOS2, ZMIZ1, MAP3K7, GOLGA8G, SCAND2P, IL1RAPL2, TTLL1, BEGAIN, ATRX, SH3GLB1, MMP17, USP49, FER, RBFOX2, GUF1, ESS2, ADCY10,
ERAP1, RFX1, PPP2R5A, ZNF79, ABCD2, CEP83, ADAMTS7, FBXW10B, LOC257152, NDOR1, CRYZL1, PDE4B, ERN1, PPIL6, CBL, ZNF484, PRKCG, SMIM2, LOC100093698, ITPKA, TARS2, IGSF9B, IST1, SLC22A4, LOC100131532,
ZNF654, PLEKHG3, RAG1, PRDM2, SYT12, TEX13A, CHRNE, SLC24A2, SHH, NUP50, PRMT7, COQ8A, SEC24D, BMP10, CCDC86, TAS2R14, SOX30, FZD6, CBARP, AMOT, B3GALT5, NLGN1, PDE7B, ATN1, POTEKP,
ITGAM, ZFR, PPP1R10, CDH6, NCR1, MYT1, RPAP2, TRIM52, TNMD, NADK, OR3A3, NCF4, GPR45, TBC1D30, KIF26B, TPT1P8, FTSJ3, IFIH1, LINC03124, SMAD5-AS1, KRT85, ERBB3, PREX2, PCDHB12, CACNA1C,
SHC1, NHLH2, CADM3, CYRIB, NCF2, LPCAT3, LINC00474, AICDA, MTM1, GADD45GIP1, PDK2, FAM234B, KCNA6, DUX4L8, CTNNA3, MSRB1, HS2ST1, MTMR10, RBMXL2, MTOR, MMP25, SLC26A1, OMG, SYP, MAPK4,
MED12, UNC45A, WSCD1, TUBB7P, MYO9B, DNAJA4, HP, KLF11, ZFHX2, EXOC6B, SLC6A7, TPR, DKFZP434A062, DOK3, CEBPE, GABARAPL2, SNTG2, PAX7, MAP2K7, CEP41, RCVRN, TP63, TAF1, BRD7P3, ACTL7A,
CSH1, SERPINA3, KRT83, RING1, ZNF81, TMEM165, PCDHA10, ARHGEF15, CACNA1E, ADAM3A, IGFBP7, MEG3, HS6ST1, NOL10, TJAP1, KLHL35, GDF11, INE1, TAAR2, BEST1, ANKRD49, NTN3, SIGLEC5, FPGT, GJC2,
GNAT2, H2BC15, TLN1, TBX6, RAD51B, TTC38, HLA-DRB4, PAWR, USP27X, GPR162, SLC4A5, MMP27, SSTR3, ACSL6, SLC12A5, AJAP1, BAZ2A, CTAG2, CFDP1, MPPED2, GPR75, PRKACG, TMEM70, NR5A1, HTR2C,
TEX15, IFT38, LOC647070, ART4, EMX1, ANGEL2, ADCY2, RGS6, KLHL28, LGI2, TBXA2R, KCND1, CSF3, DEPDC5, ARSD, ADORA1, CHRM2, ONECUT1, PDE6B, OSBPL7, CXXC4, RUSC2, ADRA2B, CEP164, TSHB

Down-regulated or lower (300):
RACK1 IARS2 SHCBP1 POLR2F NIPSNAP1 F12 RPS13 CYP2B7P RPS2 DBR1 GIPC1 HGC6.3 CASZ1 AMBRA1 TYMS FOXO3 EMC3 DEXI EIF2AK1 ALOX15 CDC6 OR7E24 UBXN8 GLCE PRRC2A
TSPO2 MGAT1 ASCC3 IMP3 RPLP1 ID1 API5 NEK2 TTC28 FBXL15 PRDX1 CBLL1 MCM2 EXOSC2 BUB1 CSK FUS UNC5C SYT2 NAP1L4 GDF15 RLF ABCB8 ANKS1B TAOK2
USP15 LGALS14 RNF40 TRIM3 PRDX3 SACK1E LARP4 PTPRS RECQL5 C11ORF48 HNRNPUL2 SLC22A6 DUOX1 ACTG1 FAM53B SETD2 CLTA PAK4 LILRA4 GOLGA7 SMIM14 MRPS22 EIF5A LILRA1 CENPI
MTMR6 FUZ CRNN NIPA2 CEP55 ATP6AP2 CRY2 CASKIN2 SIM1 IKZF4 VEGFB SLC27A5 CYP2F1 GPS1 BCL2 SCIN SMAGP BORA DCPS DPYSL4 KPNA2 APPBP2 FHL3 HDGF PYCR3
HNF1A ASB13 GTF3C1 UCHL5 KCNA3 TSPAN14 ACP5 ATP1A3 PPP4C ARMC7 LRRC75B KHK KRT8 KLRD1 HAUS5 ARL2 ABHD11 MGAT4B SNX11 TM2D3 IPO8 CD177 GALE HMGB3P1 CGREF1
C1orf174 ATP12A JADE2 OSGEPL1 JPT2 MTG1 PCNT OGG1 NSMCE4A SPRR2C ST13 TNPO3 PAGR1 SAC3D1 SPTBN2 GPR135 FBXO40 PIDD1 LRCH4 ZWINT OXA1L ANAPC15 HMGXB3 TSG101 CHAF1B
ZFP64 CTSB ULBP2 CLUL1 LCMT1 ELF2 CDCA8 BPNT2 C2CD2L CYLC1 BHLHE40 CLN6 LEPROTL1 TMEM248 PBLD MYO1C RPLP0 UMOD METTL17 CAMLG HSPB1 SYT1 ERCC6L RPS20 TOMM20
BIN3 RER1 ZNHIT3 BTN1A1 H1-0 GABPA HOXB3 VSTM4 SLC35A5 ZDHHC6 MSL3 IFNA6 E2F1 HAAO ATP5IF1 PUF60 NRG1 SCAMP2 FKRP ZNF688 GAPDH POLR2D GLI1 SLC35B1 STK11
SMC4 TRIP12 NRP1 SIGIRR CDON RCC1L GGA3 EDA2R TKT RCE1 ZGPAT PGM1 CLK3 DCAF1 APH1B ZNF142 SCNN1G PTGDR PHOX2A NKX2-8 STOML2 KLC2 CCT2 BCKDHA HCG26
DKC1 MRPL46 MDFIC TP53TG5 SAP130 NAPG POLR3K TARBP2 ADRB2 PTDSS1 RANGRF KIR2DS5 NAIP GLRX3 TMPRSS2 KIF4A ABCB9 SEM1 ATP1B1 RMND5B GCGR FNBP4 TOP3A NUP205 SPG21
BORCS8 NGLY1 SGCB BMPR1B CD2BP2 CCDC28B MLEC RBM34 RCN2 TSPAN1 ELOC CCL21 PIK3R4 MAZ MRPL20 GUCA1B FASTKD3 CCNL1 CD44 CAPN10 PLEKHB2 EVPL CBX5 PLSCR4 RPS7
NRIP2 GTF2IRD1 SLC25A10 GMPS PLK4 HTR6 SLC7A8 DYRK1A ZNF783 GRAMD4 CEPT1 HACD3 TEX264 PRKAA2 SLC16A6 RIF1 GZMM PHTF2 RRAGA MRPS34 INCENP PMS2P3 BUD31 FIP1L1 BMP6

Gene set: GPR153 knockdown 96h A549
